Organism: Homo sapiens
Source: Enrichr library LINCS L1000 Chem Pert
Set type: genes differentially expressed after treatment with a drug or compound
Resource: https://clue.io/

Up-regulated or higher (75):
- ABI1 (abl interactor 1)
- ADGRE5 (adhesion G protein-coupled receptor E5)
- AGTR1 (angiotensin II receptor type 1)
- AMOT (angiomotin)
- ANAPC5 (anaphase promoting complex subunit 5)
- APEH (acylaminoacyl-peptide hydrolase)
- APOBEC3A (apolipoprotein B mRNA editing enzyme catalytic subunit 3A)
- APOBEC3B (apolipoprotein B mRNA editing enzyme catalytic subunit 3B)
- APOC1 (apolipoprotein C1)
- ARL4A (ARF like GTPase 4A)
- ASB8 (ankyrin repeat and SOCS box containing 8)
- ATP2B1 (ATPase plasma membrane Ca2+ transporting 1)
- ATP8A1 (ATPase phospholipid transporting 8A1)
- BCL7C (BAF chromatin remodeling complex subunit BCL7C)
- BPHL (biphenyl hydrolase like)
- BPNT1 (3'(2'), 5'-bisphosphate nucleotidase 1)
- CALCRL (calcitonin receptor like receptor)
- CASKIN2 (CASK interacting protein 2)
- CD4 (CD4 molecule)
- CDK2AP1 (cyclin dependent kinase 2 associated protein 1)
- CEACAM21 (CEA cell adhesion molecule 21)
- CEP97 (centrosomal protein 97)
- CNOT6 (CCR4-NOT transcription complex subunit 6)
- CYP1A2 (cytochrome P450 family 1 subfamily A member 2)
- DKFZP434A062 (uncharacterized LOC26102)
- DPY19L4 (dpy-19 like 4)
- DST (dystonin)
- EGOT (eosinophil granule ontogeny transcript)
- ELAVL2 (ELAV like RNA binding protein 2)
- ESRRB (estrogen related receptor beta)
- FAM135A (family with sequence similarity 135 member A)
- FBXO9 (F-box protein 9)
- FDPS (farnesyl diphosphate synthase)
- FERMT2 (FERM domain containing kindlin 2)
- FGA (fibrinogen alpha chain)
- FOSL1 (FOS like 1, AP-1 transcription factor subunit)
- GABRA6 (gamma-aminobutyric acid type A receptor subunit alpha6)
- GADD45B (growth arrest and DNA damage inducible beta)
- GRM4 (glutamate metabotropic receptor 4)
- GRM5 (glutamate metabotropic receptor 5)
- GTF2E2 (general transcription factor IIE subunit 2)
- GUF1 (GTP binding elongation factor GUF1)
- H3C11 (H3 clustered histone 11)
- HFE (homeostatic iron regulator)
- ITCH (itchy E3 ubiquitin protein ligase)
- JAG1 (jagged canonical Notch ligand 1)
- JMJD7 (jumonji domain containing 7)
- KAT8 (lysine acetyltransferase 8)
- KCND3 (potassium voltage-gated channel subfamily D member 3)
- KIF18B (kinesin family member 18B)
- LOC100170939
- METTL4 (methyltransferase 4, N6-adenosine)
- MTMR7 (myotubularin related protein 7)
- NCOA3 (nuclear receptor coactivator 3)
- NOC2L (NOC2 like nucleolar associated transcriptional repressor)
- NOX1 (NADPH oxidase 1)
- NPAS2 (neuronal PAS domain protein 2)
- NPHP4 (nephrocystin 4)
- OR10J1 (olfactory receptor family 10 subfamily J member 1)
- OXSM (3-oxoacyl-ACP synthase, mitochondrial)
- PGAM1 (phosphoglycerate mutase 1)
- PLSCR1 (phospholipid scramblase 1)
- PPP3CB (protein phosphatase 3 catalytic subunit beta)
- PRNP (prion protein (Kanno blood group))
- RAD50 (RAD50 double strand break repair protein)
- RPAP1 (RNA polymerase II associated protein 1)
- RSU1 (Ras suppressor protein 1)
- SKP1 (S-phase kinase associated protein 1)
- SMYD3 (SET and MYND domain containing 3)
- SNX7 (sorting nexin 7)
- TACC2 (transforming acidic coiled-coil containing protein 2)
- TAF1A (TATA-box binding protein associated factor, RNA polymerase I subunit A)
- TCTA (T cell leukemia translocation altered)
- TLE6 (TLE family member 6, subcortical maternal complex member)
- ZNF132 (zinc finger protein 132)

Down-regulated or lower (68):
- BAZ2A (bromodomain adjacent to zinc finger domain 2A)
- PTPRK (protein tyrosine phosphatase receptor type K)
- ZNHIT6 (zinc finger HIT-type containing 6)
- RBKS (ribokinase)
- FANCI (FA complementation group I)
- CLDN7 (claudin 7)
- HGF (hepatocyte growth factor)
- EIF5A (eukaryotic translation initiation factor 5A)
- ZNF79 (zinc finger protein 79)
- ACO2 (aconitase 2)
- SMNDC1 (survival motor neuron domain containing 1)
- PPP1R12B (protein phosphatase 1 regulatory subunit 12B)
- ZSCAN12 (zinc finger and SCAN domain containing 12)
- MYO10 (myosin X)
- ATP5PO (ATP synthase peripheral stalk subunit OSCP)
- EFHC2 (EF-hand domain containing 2)
- NRG1 (neuregulin 1)
- BABAM2 (BRISC and BRCA1 A complex member 2)
- CLEC7A (C-type lectin domain containing 7A)
- EHD1 (EH domain containing 1)
- KCNJ5 (potassium inwardly rectifying channel subfamily J member 5)
- ADAM11 (ADAM metallopeptidase domain 11)
- USP6NL (USP6 N-terminal like)
- AASS (aminoadipate-semialdehyde synthase)
- CADM4 (cell adhesion molecule 4)
- STAT5B (signal transducer and activator of transcription 5B)
- CDK17 (cyclin dependent kinase 17)
- PDGFRL (platelet derived growth factor receptor like)
- DNAI2 (dynein axonemal intermediate chain 2)
- EIF2S2 (eukaryotic translation initiation factor 2 subunit beta)
- OPLAH (5-oxoprolinase, ATP-hydrolysing)
- LPGAT1 (lysophosphatidylglycerol acyltransferase 1)
- CCNB1 (cyclin B1)
- ZNHIT2 (zinc finger HIT-type containing 2)
- BCL10 (BCL10 immune signaling adaptor)
- CDC42SE1 (CDC42 small effector 1)
- KRT84 (keratin 84)
- ANKRA2 (ankyrin repeat family A member 2)
- SASH3 (SAM and SH3 domain containing 3)
- TNFRSF11B (TNF receptor superfamily member 11b)
- ACVRL1 (activin A receptor like type 1)
- AAGAB (alpha and gamma adaptin binding protein)
- IL27RA (interleukin 27 receptor subunit alpha)
- IL13RA1 (interleukin 13 receptor subunit alpha 1)
- CNIH1 (cornichon family member 1)
- KIF5C (kinesin family member 5C)
- ANKRD36BP2 (ankyrin repeat domain 36B pseudogene 2)
- ADCY2 (adenylate cyclase 2)
- ATP2B2 (ATPase plasma membrane Ca2+ transporting 2)
- HFE (homeostatic iron regulator)
- CD7 (CD7 molecule)
- ITGA2B (integrin subunit alpha 2b)
- ADA2 (adenosine deaminase 2)
- NOP14-AS1 (NOP14 antisense RNA 1)
- TBP (TATA-box binding protein)
- PIK3C3 (phosphatidylinositol 3-kinase catalytic subunit type 3)
- BCAN (brevican)
- BMP7 (bone morphogenetic protein 7)
- KPNA6 (karyopherin subunit alpha 6)
- CEP290 (centrosomal protein 290)
- DTNA (dystrobrevin alpha)
- CCDC25 (coiled-coil domain containing 25)
- GABBR2 (gamma-aminobutyric acid type B receptor subunit 2)
- COL4A3 (collagen type IV alpha 3 chain)
- CLCNKB (chloride voltage-gated channel Kb)
- FCER1G (Fc epsilon receptor Ig)
- RAI14 (retinoic acid induced 14)
- KRT8P12 (keratin 8 pseudogene 12)

Gene list: CPC006 WSUDLCL2 6H-16-hydroxytriptolide-0.08
